GLYCTK
Homo sapiens, Harmonizome dataset LINCS L1000 CMAP CRISPR Knockout Consensus Signatures

glycerate kinase. This locus encodes a member of the glycerate kinase type-2 family. The encoded enzyme catalyzes the phosphorylation of (R)-glycerate and may be involved in serine degradation and fructose metabolism. Decreased activity of the encoded enzyme may be associated with the disease D-glyceric aciduria. Alternatively spliced transcript variants have been described. [provided by RefSeq, Jan 2009] (NCBI Entrez Gene Database, 132158)

Link: https://ncbi.nlm.nih.gov/gene/132158
Set type: gene perturbation
Association: gene-gene associations by differential expression of gene A following perturbation of gene B
Measurement: gene expression by L1000 assay

Increased expression (248):
MAGEA3, CA2, TMEM176B, PCNA, CLU, TMT1A, CSTA, SERPINA1, FGFR2, CXCL9, LSM5, SOCS1, SMYD2, SLC31A2, TIMP1, SLC38A1, MAGEA12, GPNMB, FKBP4, TMEM176A, AQP3, SYBU, CHN1, CCL19, UCP2,
VEGFA, SLC39A8, SGK1, TGFA, CXCL13, ARNT2, HCRT, ALOX5, CYP4B1, CTSH, CD40, H2BC5, IDO1, S100A9, KIF14, NPL, NMU, ASS1, COXFA4L2, DOCK9, MNDA, DNAJA3, DMTF1, SLC38A2, PLP2,
DEFA4, KYNU, AHSP, PCDH17, DCLK1, HSPA6, CR2, MAFB, RARRES2, ARG1, HTATIP2, GATA2, CTSC, NELL2, SLC37A4, FTH1, LTF, AVL9, SAP30, ENTPD1, SLC6A8, DEGS1, TESK1, CHST2, EPS8,
RAPGEF5, SLC25A46, CPB1, S100A12, ADCY1, MINK1, ITPRID2, C1QB, SLBP, CLEC7A, SF3A2, HBD, MFSD1, CTNNAL1, RIDA, PRPS2, DCPH1, S100A11, RAB9A, HMGN3, HK2, CLC, LRP2, STC1, PTPRF,
ABCC4, ZBTB16, SLPI, SLCO3A1, NIT1, GREM1, RETREG1, MTX2, SHTN1, SLC19A2, TSC22D1, TMEM243, MCF2L, TPSAB1, GABRE, G6PD, SAMSN1, CAMSAP2, PFDN4, PLXNA1, HACD3, WFDC2, SNX10, POMZP3, COMT,
CA12, ACD, CMAHP, PCSK6, CD44, C2, TBC1D9B, MS4A3, CTSV, CXCR4, ZNF580, NHS, H1-2, PIR, PTER, APIP, LY96, ADAM9, TSPO, KCNS3, SLC25A13, SRD5A1, MID1IP1, HSPH1, ECHDC1,
PAX5, SRPK2, TMEM70, LY75, H2BC12, RAMP3, FGFR3, TXN, SNX13, FXYD2, ATOX1, COX7B, VAMP1, ACSL1, STEAP3, MET, TBC1D9, GATAD1, H2BC9, IL13RA1, WSB1, IL6, CACNA2D2, ASNS, EGFL6,
CCN3, ACOT13, KCNJ15, SLC3A1, TCP1, BCL6, HSPE1, PLOD2, CYP2B6, NUAK1, XK, MRPL18, ST13, LAMP3, AUH, TIMM9, PDE4A, CPS1, APMAP, C4BPA, GCH1, CLIC2, BID, HAUS3, TP63,
DSCC1, RNF6, P2RY13, CDK14, S100A8, FCER1G, ABCB6, NECAB3, GPI, CYFIP2, FBXL12, SKP2, P2RX5, TGFB1, CAV2, CCL21, CD86, CST7, AMPD3, MNAT1, IFI30, RFC4, FASTKD3, HSPB8, MRPL9,
PRAME, COQ10B, NVL, HCP5, DAXX, SHROOM2, NCKIPSD, HPCAL1, OLR1, RGS16, CDK18, ALPL, PRKCSH, COX17, SPTSSA, OFD1, ANKRD10, ENPP2, PLXND1, LMBRD1, MPC1, CEACAM8, FPR1

Decreased expression (250):
FHL1, RNPS1, MX1, TIMP3, PEG3, CCN2, TM4SF1, BAMBI, PDGFRA, CKAP4, ZW10, SRC, SFRP1, PITX3, SERPINB6, MYBPC1, ID4, TBX3, ALDH1A3, PLA2G2A, SRPX2, THBS4, REG3A, ADGRG6, CRYAB,
SMAD3, ZFP36L2, TNNC1, SRPX, TFF1, KRT19, EMP1, TPM2, F2R, TGFBR3, MIA, IFI44L, MAGED1, DKK1, SORBS1, IGFBP6, PCSK1N, HPGD, POLR2D, ID3, F2RL1, FGFBP1, CILP, ABCA8, TUBB2A,
ECM1, SPON1, SFRP4, SCRG1, ACTG2, GJA1, AGR2, COLEC12, SPINK2, CRIP1, PENK, FSTL1, DES, KRT7, CTSZ, LPIN1, PLAT, LGALS13, SH3BGR, THBS1, CGRRF1, DCUN1D4, RHOC, FCGBP, AREG,
OLFM4, ECI2, PRKCA, NR1D2, CCNB1, AKR1B10, DCHS1, CDC42, KLF2, KLF6, IFI6, IFIT1, OGN, CD59, PTGIS, PEG10, GLO1, MFAP2, RAI14, GARS1, IL13RA2, CKM, C1QTNF3, OAS2, IFI27,
PLP1, BPHL, KLF10, NDN, SYNM, LTBP2, LCP1, SPINK4, CHRDL1, BIN1, SI, PI3, JMJD1C, FAM30A, IFITM2, DDX60, ISG20, GLS, DAPK1, RCAN1, RAB11FIP1, PIM1, SIRT3, PXDN, FBN2,
IER2, ZSCAN18, HTR2B, ALDH1A1, TM4SF20, MEOX2, ACTA2, MDK, MMRN1, COMP, LAMB1, SVIL, SERPINB1, PPP1R3C, SELE, SPINK1, IFI44, TACC1, GCNT3, FST, FABP4, MGP, TUBA1A, ADD3, NPY,
MFAP5, DLST, ADAMTS5, RIOK3, MYOT, ISLR, COL5A2, DUOX2, NID1, FOSL1, IFI35, SMTN, KLHL41, EGR3, TAC1, GMDS, CXCL5, ARID4A, ATP9A, LGALS1, MOXD1, U2AF1, SAMD4A, NDRG4, FN1,
UCHL1, MEG3, AKT3, JUNB, ICAM2, CXCL8, PDLIM1, CD34, ATP11B, H1-10, VPREB1, RGS4, CASP1, B4GALT6, F3, RGS2, ACTN2, UBE2L6, OAS1, TFPI2, ACP6, ACTA1, MX2, MYL2, CORO1A,
DPP4, DLK1, NUDT11, CEACAM1, ADGRE1, GABRP, PSME4, S100A10, VPS37B, VIM, GPATCH8, CSRP3, CCDC85B, ISG15, SOX11, LAMC1, LAMP5, CREB3L2, SERPINA3, PROM1, MMP10, BAALC, ADAMTS1, RRAS, CLDN4,
CLPX, PMEPA1, JAM3, RASSF1, SERPINB5, TNNC2, MBL2, KRT20, FKBP11, XIC, CNN3, LAPTM5, MEF2C, MYO6, FLNA, STK10, CTSE, REG1B, MXRA8, ATP2A2, CLCA1, IFITM3, ITGA6, H3-3B, CAPZB
